Nizatidine-1653 mg/kg in Corn Oil-Rat-Heart-1d
Rattus norvegicus, Enrichr library DrugMatrix

Set type: genes differentially expressed in rat or human cells and tissues after a compound
Resource: https://ntp.niehs.nih.gov/drugmatrix/

Up-regulated or higher (310):
Abi3bp, Acads, Ackr3, Acta1, Actl6a, Actn2, Adam15, Adamtsl4, Adora3, Adprhl1, Ak3, Akr1a1, Akt1, Alas1, Ankmy2, Ankrd10, Anp32e, Anxa1, Anxa5, Aoc3, Ap2m1, Apoe, Arap1, Atp1b1, Atp5mc2,
Atp5mc3, Atp5pb, Atp6v1f, Babam2, Bag3, Bhlhe41, Bmp1, Bri3, Bzw2, C1qbp, C1qc, Ca3, Camk1, Canx, Casp6, Casq2, Cav1, Cavin1, Ccdc80, Ccn3, Ccng1, Cd36, Cd48, Cd63, Cdc50a,
Cdipt, Cdkn2c, Cert1, Cfl1, Cggbp1, Chchd3, Cidea, Clic4, Clns1a, Cnn1, Cnppd1, Cog2, Col1a1, Col4a1, Col4a5, Copa, Cope, Cops4, Cryab, Csrp1, Cstb, Ctbp1, Ctla2a, Dab2ip, Dcn,
Dennd5a, Dgat2, Dhrs7c, Diaph1, Dkk3, Dlat, Dnajc15, Dnpep, Dsp, Dus1l, Eef2, Eif2s3, Eif4a1, Eln, Emc10, Fam111a, Fasn, Fbln5, Fbxw5, Fgf9, Fgl2, Fhl1, Fkbp1a, Flna, Fstl1,
Fth1, Gars1, Gask1b, Gclm, Gdi2, Golga7, Gpat4, Gpihbp1, Gsta2, Gstp1, Hadh, Herpud1, Hipk1, Hmga2, Hmgb2, Hnrnpa1, Hnrnpm, Hspa8, Hspb6, Htra1, Icam2, Id3, Ifngr1, Igfbp5, Inha,
Itm2c, Itpa, Jam2, Pnp, Lamb2, Lamp1, Laptm4b, Ldha, Ldhal1, LOC100125365, Loxl1, Ltbp4, Macrod1, Map4k3, Mcrip2, Mdh2, Mfap5, Mfn2, Mmp15, Mmrn2, Mpc1, Mpst, Mrpl28, Mrpl43, Mrps23,
Mtmr6, Mxd4, Myadm, Mybpc3, Myh11, Myh9, Napg, Ncoa1, Ndrg4, Ndufa5, Ndufb10, Ndufb11, Ndufs7, Nedd4, Nek7, Niban2, Nid2, Nisch, Nlgn2, Npc2, Npm1, Nrep, Osbp, Osbpl9, P4ha2,
P4hb, Pcca, Pck1, Pcolce, Pdlim1, Pdlim3, Pecam1, Phb2, Phlda3, Pitpnb, Plat, Plbd2, Plin3, Plk2, Pmp22, Pmpca, Pnpla2, Postn, Ppif, Ppm1a, Ppp1cb, Ppp1cc, Ppp1r18, Ppp2r1b, Ppp3r1,
Prdx2, Psma5, Psmb7, Psme1, Ptgis, Pttg1ip, Pyroxd2, Rab11a, Rack1, Rapgef5, Rarres2, Rb1, Rbis, Rcan2, Rcn3, RGD1561181, Rhoc, Rnasek, Rnpep, Rpl10, Rpl10a, Rpl12, Rpl39, Rps11, Rps15,
Rps19, Rps6, Rpsa, Rtn2, S100a4, S100a9, Samm50, Scn1b, Scn7a, Sdcbp, Sec11a, Sec22b, Sec31a, Selenof, Selenop, Serf2, Sf3b3, Sh3bgr, Slc25a3, Slc2a4, Slc38a2, Slc48a1, Sln, Smim7, Snx3,
Snx33, Sox18, Sparcl1, Spats2l, Spcs3, Srsf5, Ssr2, Strn4, Stt3b, Sult1e1, Sytl2, Tagln, Tagln2, Tarbp2, Tceal9, Tcp1, Tfam, Tfrc, Tgfb3, Tie1, Timm13, Tjp1, Tln1, Tmed2, Tmed7,
Tmed9, Tmem14c, Tmem212, Tmem38a, Tmem50a, Tnni3, Tomm22, Tpm2, Tpm4, Tppp3, Tprg1l, Tpt1, Trappc2l, Triobp, Trir, Tspan12, Tspan3, Ttn, Tuba1b, Tubb4b, Txnip, Tyrobp, Ube2b, Ubr5, Ucp1,
Ucp2, Uqcrc2, Use1, Vim, Vps25, Vwf, Wbp2, Wls, Zfp36l2, Zfx

Down-regulated or lower (290):
Fh, Prkar1a, Ibsp, Coa5, Csde1, Ugp2, Selenoh, Pgk1, Mgp, Hdip1, Psma4, Isg20l1, Pgam1, Kpna3, Sorbs1, Clta, Eif3h, Ltap1, Hibadh, Cpt1b, Evi5l, Fitm2, Hprt1, Pafah1b1, Akap17a,
Glod5, Tsc22d1, Tmem11, Acsl1, Plaat3, LOC685548, Rbm8a, St3gal5, Acadm, Rpl29, Cavin3, Perp, Chpt1, Eef1g, Ddi2, Slc25a20, Hspb3, Acadvl, Lypla1, Eif4e, Penk, Psmb4, Kmt2b, Uqcrh, Selenow,
Ptpn11, Ube2g1, Chordc1, Nipsnap1, Trim72, Ewsr1, Txlnb, Msh2, Zfp638, Tomm20, Aqp7, Pgap6, Banf1, Col6a3, Bach1, Clpx, Hbs1l, Mims1, Pofut2, Bcas2, Atp5po, Sert1, Pxdn, Cct2, Baat,
Mrpl42, Slc25a4, Pecr, G0s2, Bckdhb, Lgals1, Ndufa3, Slc35f5, Atp5f1a, Ldaf1, Immt, Churc1, Lamb1, Rras2, Ndufa10l1, Habp4, Pxmp2, Myl3, Rpl32, Psmc2, Pts, Lmod2, Tfb2m, Acat1, Park7,
Arid2, Ogt, Gnb1, Napa, LOC690109, Qki, Podxl, Hrc, Pde4dip, Zfp180, Bsg, Tmem126a, Atp5f1d, Nexn, Cox6a2, Inpp5a, Mrps14, Rhot1, Msrb1, Ehd4, Nfib, Stau2, Sdhb, Trim63, Ddx6,
Tcf4, Csrp3, Kcna2, Pth2r, Dnaja2, Ybx1, Adamts1, Lamtor2, Glul, Rnf114, Dusp2, Cox17, Ppp1r14c, Smad5, Abca8a, Higd2a, Rps17, Ndufb7, Nptxr, Mag, Mrps7, Rps3a, Hmgb1, Suclg1, Acadl,
Nptn, Son, Tmod1, Fyttd1, Tardbp, Hspa5, Mrps28, Ndufs6, Nop10, Echs1, Gabarap, Mrps16, Ppargc1a, Wdr1, Cox7b, Tpd52l1, Spop, C20h6orf136, Fabp4, Ran, Hypk, Ppp1r3c, Pkig, Ywhah, Araf,
Asic3, Prph, Aph1a, Khk, Tbca, Ndufs2, Ndufb5, Pabir1, Dram2, Acss2, Kcnt1, Etfb, Rsrc2, Timm21, Ehd1, Tacr1, Retreg1, Atp5mc1, Pacc1, Timm17a, Cav3, Ndufv2, Sdhd, Mrpl27, Tcp11l2,
Faap24, Timm10, Appbp2, Krcc1, Ccnd2, Ppp2cb, Amfr, Rpl6, Pfdn2, Hnrnpk, Ldhb, Atp5mf, Dst, Pcsk7, Mgat3, Cisd1, Sod1, Dhrs11, Ywhag, Aldh6a1, Cdc42, Gbe1, St3gal6, Cox8b, Tpm1,
Mtss1, Gpc1, Rps8, Luc7l2, Sgta, Palm2akap2, Mrpl45, Dcun1d5, Mtx2, Bag1, Fam162a, Pklr, Cox7a2l, Mef2a, Trappc2, Ckm, RT1-Da, Gatad2b, Spink8, Pcbp1, Sypl1, Tle5, Pln, Hhatl, Vdac2,
Acot13, Bfar, Uba3, Hsd17b10, Cd74, Mrpl4, Prkag1, Gldc, Tcea3, Mylk3, Nudt3, Sparc, Cdv3l1, Uxt, Zc3h15-ps3, Idh3g, Fam120a, Cox10, Atp5f1c, Hk1, Mrpl3, Pacsin3, Nap1l4, Smim8, Sar1b,
Secisbp2l, Smap2, Tmem147, Acaa2, Rps20, Gja1, Eef1b2, Stip1, Rpl35a, Ywhae, Psenen, Mrps35, Mrpl41, Chst10, Fhl2
